Gene set: LJP008 HA1E 24H-olaparib-10
Species: Homo sapiens
Database: Enrichr library LINCS L1000 Chem Pert
Set type: genes differentially expressed after treatment with a drug or compound
Resource: https://clue.io/

Up-regulated or higher (177):
ACKR3, AKAP13, AKR1C1, ALDH2, ALDH3A2, ALOX5AP, ANXA10, APPBP2, ARHGEF2, ASNS, ASPN, ATM, ATP2A3, ATXN1, BCL11A, BDKRB1, BMP2, BMPR1A, CCL5, CCND2, CCPG1, CD3D, CD48, CD52, CD53,
CD93, CDH11, CEBPD, CEMIP, CFLAR, CHAC1, CHI3L1, CLDN18, CLEC2B, COG7, COL2A1, COL5A1, CORO1A, CPD, CPE, CREB1, CSTA, CXADR, CXCL9, CXCR4, CYP3A5, DAAM1, DCHS1, ELANE, EPB41L3,
EVI2B, FBLN1, FBN2, FCGBP, FGFR3, FHL1, FOXN3, FRZB, FZD1, GALC, GASK1B, GATA6, GRK5, GSDMB, GYG2, GZMA, HCLS1, HSD17B6, HSPA13, ID1, ID4, IDE, IGFBP5, IGHD, IGHM,
IGKC, IGKV1-5, IGKV4-1, IGL, IGLJ3, IGLV2-23, IGLV3-19, IL10RB, IL11RA, IL13RA2, IL2RG, IL6ST, INPP5F, INSM1, ISOC1, ITGA4, ITGA8, ITGB2, JAG1, JUN, KANK1, KLF4, KLF9, KLRB1, KRT16,
LAMP3, LAPTM5, LCK, LCP2, LMO3, LPAR2, LTBP1, LYZ, MAN2A1, MDM2, MEF2C, MEIS2, MFAP5, MMP12, MNDA, NCAM1, NCOA3, NELL2, NID1, NQO2, OLFM4, OLFML3, PALM, PAMR1, PBX1,
PCK1, PEG3, PLAC8, PLPP3, POSTN, PPP2R5E, PRDM2, PRKCI, PRTN3, PTPRC, PTPRN2, RAD21, RBMS1, REG1A, RGS1, RGS4, RGS5, RHOV, RSAD2, SAMSN1, SCARB2, SCG2, SDC1, SFRP4, SHC1,
SLAMF7, SLC27A3, SLC35D1, SOX11, SPINT1, SRC, SST, STAT4, STC1, STOM, SULF1, TACC2, TGFB3, TLK2, TRAC, TRBC1, TUG1, TYROBP, VPS28, WAC, WSB1, ZFAND5, ZNF264, ZNF318, ZNF652,
ZNF91, ZSCAN18

Down-regulated or lower (75):
- ADAMTS1 (ADAM metallopeptidase with thrombospondin type 1 motif 1)
- APOD (apolipoprotein D)
- ARHGAP29 (Rho GTPase activating protein 29)
- ARL6IP5 (ARF like GTPase 6 interacting protein 5)
- ARMCX6 (armadillo repeat containing X-linked 6)
- ASPH (aspartate beta-hydroxylase)
- BST2 (bone marrow stromal cell antigen 2)
- CAPZB (capping actin protein of muscle Z-line subunit beta)
- CCL18 (C-C motif chemokine ligand 18)
- CD59 (CD59 molecule (CD59 blood group))
- CORO1C (coronin 1C)
- CRYAB (crystallin alpha B)
- CST6 (cystatin E/M)
- CXCL5 (C-X-C motif chemokine ligand 5)
- DDAH1 (dimethylarginine dimethylaminohydrolase 1)
- DEGS1 (delta 4-desaturase, sphingolipid 1)
- DSG2 (desmoglein 2)
- EFNA1 (ephrin A1)
- EIF4G1 (eukaryotic translation initiation factor 4 gamma 1)
- ETV1 (ETS variant transcription factor 1)
- FABP7 (fatty acid binding protein 7)
- FUCA1 (alpha-L-fucosidase 1)
- GTF3A (general transcription factor IIIA)
- IDI1 (isopentenyl-diphosphate delta isomerase 1)
- IPO13 (importin 13)
- ITPRID2 (ITPR interacting domain containing 2)
- JPT1 (Jupiter microtubule associated homolog 1)
- KDELR3 (KDEL endoplasmic reticulum protein retention receptor 3)
- KRT7 (keratin 7)
- LIMCH1 (LIM and calponin homology domains 1)
- LIMS1 (LIM zinc finger domain containing 1)
- LTF (lactotransferrin)
- MCAM (melanoma cell adhesion molecule)
- MLF1 (myeloid leukemia factor 1)
- MMP7 (matrix metallopeptidase 7)
- MT1X (metallothionein 1X)
- MYO6 (myosin VI)
- NR2F2 (nuclear receptor subfamily 2 group F member 2)
- NRN1 (neuritin 1)
- NTRK2 (neurotrophic receptor tyrosine kinase 2)
- NVL (nuclear VCP like)
- PACSIN2 (protein kinase C and casein kinase substrate in neurons 2)
- PCLAF (PCNA clamp associated factor)
- PCNA (proliferating cell nuclear antigen)
- PHLDA2 (pleckstrin homology like domain family A member 2)
- PIK3R1 (phosphoinositide-3-kinase regulatory subunit 1)
- PIP (prolactin induced protein)
- PKM (pyruvate kinase M1/2)
- PLCB4 (phospholipase C beta 4)
- PPBP (pro-platelet basic protein)
- PRKCZ (protein kinase C zeta)
- PRPF4 (pre-mRNA splicing tri-snRNP complex factor PRPF4)
- PRPS2 (phosphoribosyl pyrophosphate synthetase 2)
- RARRES1 (retinoic acid receptor responder 1)
- RDH11 (retinol dehydrogenase 11)
- RRAS2 (RAS related 2)
- SACS (sacsin molecular chaperone)
- SLC16A3 (solute carrier family 16 member 3)
- SLC39A8 (solute carrier family 39 member 8)
- SNRPB (small nuclear ribonucleoprotein polypeptides B and B1)
- STK26 (serine/threonine kinase 26)
- SUB1 (SUB1 regulator of transcription)
- TCN1 (transcobalamin 1)
- TFAP2B (transcription factor AP-2 beta)
- TFPI (tissue factor pathway inhibitor)
- TGFBI (transforming growth factor beta induced)
- TGFBR2 (transforming growth factor beta receptor 2)
- TNC (tenascin C)
- TNFSF13 (TNF superfamily member 13)
- TPD52 (tumor protein D52)
- TRAM1 (translocation associated membrane protein 1)
- VCAN (versican)
- WDR45B (WD repeat domain 45B)
- ZBTB18 (zinc finger and BTB domain containing 18)
- ZNF589 (zinc finger protein 589)
